AA-76-CL76_0.1uM
Homo sapiens, Harmonizome dataset NIBR DRUG-seq U2OS MoA Box Gene Expression Profiles

Dose=0.1uM, 2-(5-bromo-2-hydroxyphenyl)-6-methyl-4H-chromen-4-one targeting GABRA1, GABRA2, GABRA3, GABRA4, GABRA5, GABRA6 (Novartis, 1188139)

Link: https://pubchem.ncbi.nlm.nih.gov/compound/1188139
Set type: drug perturbation
Association: gene-drug perturbation associations by differential expression of gene following drug perturbation
Measurement: gene expression by RNA-seq

Increased expression (26):
RPS14, RPS27, RPL38, MLF2, ROMO1, NDUFB10, UBC, HDGF, RPS3, NDUFA11, RPL18A, TAGLN, NDUFA9, RPLP2, MICALL2, RPL37A, MT1E, PYCR1, UQCC3, FAU, RPS15, RPL35A, RPS29, ATOX1, NF2,
UQCR11

Decreased expression (6):
DHRS2, PKM, MYL6, JTB, TMED9, EIF1
